Organism: Mus musculus
Source: Enrichr library HDSigDB Mouse 2021
Set type: gene signatures collected for Huntington's disease research
Resource: https://www.hdinhd.org/

Genes (318):
Akap9, Map3k5, Tspyl1, Rusc1, Sln, Dnajc18, Trdn, Mfsd1, Rhpn2, Crk, Calm3, Cox15, Dapk2, Chodl, Retreg1, Ptms, Gga2, Tubb6, Gprc5b, Dyrk1a, Tiam2, Spcs2, St3gal5, Hipk3, Prrc1,
Rrp12, Ddx6, Map2k3, Cntnap2, Coprs, Hif1a, Ap3b1, Fus, Crkl, Uchl1, Nqo2, Canx, H4c14, Wfdc1, Get4, Rai14, Nectin3, Rassf3, Pacsin3, Psd3, Ap2a2, Hspb2, Bex1, Net1, App,
Ywhag, Hpgd, Emc10, Fbl, Zc3h11a, Syne1, Panx1, Popdc1, Atp8a1, Gpbp1l1, Stau2, Art5, Map1b, Igbp1, Celf1, Ash2l, Oga, Abcb7, Pfkfb2, Anxa11, Ighm, Wbp1l, Ywhaz, Ube2j1, Pfn1,
Tekt1, Rrad, Phlda3, Cacng1, Uvrag, Stt3b, Tom1l2, Ahcyl1, Anxa4, Ddx21, Spin1, St6galnac4, Tceal3, Zxdc, Noct, Igf2r, Acot10, Smarca5, Ubfd1, Hspa2, Sema3c, Rraga, Washc4, B3gnt2, Smyd1,
Diaph1, Slc29a1, Aff1, Tbl1xr1, Arnt, Ecm1, Nfe2l1, Hal, Usp20, Tmbim1, Foxk2, Sec63, Acsl4, Itpr1, Ube2g2, Slu7, Myo5a, Ikbkg, Rab40b, Evi2a, Smtnl1, Rtn4ip1, Syncrip, Gca, Nploc4,
Dysf, Tnfrsf19, Ubtf, Cpne2, Tln1, Myh3, Schip1, Hnrnpa1, Rab11fip5, Lmod2, Hr, Eif3a, Usp9x, Plcb4, Ubxn4, Rcan2, Oaz2, Myl4, Eya4, Atp1b4, Prpf40a, Vps37c, Agpat1, Coa5, Nab2,
Cebpb, Hspb7, Mindy1, Tob2, Kcnc4, Lims1, Chmp3, Tmem106b, Sat1, Gadd45a, Tm9sf4, Man2c1, Prepl, Pde4dip, Elf2, Ddx46, Angptl2, Tmed10, Slc47a1, Magix, Nin, Nfatc2, Sgip1, H4c6, Sec31a,
Ift122, Ints6, Cpd, Tgfb3, Sgcd, Klc1, Map1lc3a, Atg101, Ppp6c, Gja1, Qsox1, Musk, Lnx2, Pak1, Ldb3, Map3k20, Nxn, Timp2, Eef2k, Tzmp1, Ptov1, Pdxdc1, Wwtr1, Mustn1, Sgcg,
Cgref1, Tspan13, Pigq, Amigo1, Hspb8, Psmb2, Plp2, Efr3a, Tppp3, Opn1mw, Clpb, Prxl2c, Kif1b, Krt18, Kcnq5, Nipsnap2, Mybph, Rragd, Ccdc136, Gys1, Rnd3, Alpk3, Camk1d, Sh3d19, Cyb5r3,
Nol3, Arl8b, Ccndbp1, Ctcf, Bmpr2, Cdadc1, Cep19, Kdm7a, Pex5, Itgav, Mettl21a, Cd2bp2, Snd1, Calml4, Hoxd8, Eif4g1, Tgfbr1, Galnt7, Lama2, Pigx, Mknk2, Arpc4, Xpr1, Ndfip1, Ptx3,
Alyreffm7, Cd99, Jun, Stat5b, Armh4, Sync, Slc11a2, Otub1, Ltbp1, Vcl, Twsg1, Sp3, Kpnb1, Camk2d, Arpp21, Tmem234, Chrna1, Inpp4a, Polr3e, Klf5, Cog6, Itgb1, Tceal5, Tmem161a, Yap1,
Plekho1, Pkig, Rnf114, Sap30, Sgcb, Ank3, Trak1, Mtpn, Glg1, Lancl1, Fbp2, Arpp19, Pfdn2, S100a4, Klf9, Asph, Vegfd, Eif4e3, Mr1, Nacc2, Dnmt3a, Tgfbr2, Rom1, Eogt, Sfswap,
Rps6ka3, Adora2a, Ppp1r15b, Tjap1, Tial1, Ahnak, Actr1b, Ctsc, Phf20, Myh1, Norad, Gpc4, Pcmt1, Rrp1, Actb, Glul, Tbc1d1, Tceal8

Gene set: Genes Up-Regulated In Expression In Quadriceps Muscle Of HSALR 41 Myotonic Dystrophy Mice (MOE430A Array) GSE14691
Study: GSE14691
